# Canagliflozin (hemihydrate)_A-172

Organism: Homo sapiens
Source: Harmonizome dataset Tahoe Therapeutics Tahoe 100M Perturbation Atlas
Set type: drug perturbation
Association: gene-drug perturbation associations by differential expression of gene following drug perturbation
Measurement: gene expression by RNA-seq

Canagliflozin (hemihydrate) perturbation in A-172 cell line (Tahoe Therapeutics)

Increased expression (100):
SPARC, DCBLD2, DLG1, VIM, COL3A1, AKAP12, FBN1, LOXL2, COL1A2, STC1, PTMA, THBS2, FTH1, FRMD5, LOX, SBF2, PSD3, PLAT, MYADM, NFE2L1, ATP13A3, FLNB, SCD, HLA-E, BNIP3L,
TFPI, BACE2, ARL6IP1, S100A6, SERPINE2, CAVIN1, SPTBN1, ARHGAP5, CALM1, RNF145, PPFIBP1, ADAM19, SRRM2, PDXK, HSP90AB1, RIPK1, B2M, SRSF11, ELL2, DSCAM, FNBP1, PTPN12, OGA, SECISBP2L, RAI14,
CLIP2, RBM25, GOLGA2, TMOD1, HMGB2, FAM193B, UBAP1, NPC1, ZBTB7A, SERINC1, KIF5B, ARL15, ZBTB20, COL6A2, ITCH, ZFC3H1, SP3, MRC2, PLAUR, DOCK5, DHRSX, TAF15, NHS, POLR2A, SH3BP5,
APP, DPYSL2, SIPA1L3, ABCA1, RPS3, CSTB, NDST1, PPFIA1, MYO9A, TUT4, TOP6BL, CLU, MT2A, ITGA2, MTSS1, PRAG1, CDC42EP3, SQLE, PNISR, MAP4K3, CD46, AVL9, RHOBTB3, NUFIP2, DDIT4

Decreased expression (100):
- GAPDH (glyceraldehyde-3-phosphate dehydrogenase)
- IGFBP3 (insulin like growth factor binding protein 3)
- HSPA5 (heat shock protein family A (Hsp70) member 5)
- TRIO (trio Rho guanine nucleotide exchange factor)
- POTEF (POTE ankyrin domain family member F)
- CDH13 (cadherin 13)
- MAP1B (microtubule associated protein 1B)
- AHNAK (AHNAK nucleoprotein)
- NDRG1 (N-myc downstream regulated 1)
- UBC (ubiquitin C)
- IFIT2 (interferon induced protein with tetratricopeptide repeats 2)
- RSAD2 (radical S-adenosyl methionine domain containing 2)
- S100A10 (S100 calcium binding protein A10)
- IFIT3 (interferon induced protein with tetratricopeptide repeats 3)
- HSP90B1 (heat shock protein 90 beta family member 1)
- PODXL (podocalyxin like)
- RIGI (RNA sensor RIG-I)
- SERPINE1 (serpin family E member 1)
- NAV1 (neuron navigator 1)
- ADAMTS6 (ADAM metallopeptidase with thrombospondin type 1 motif 6)
- CANX (calnexin)
- FN1 (fibronectin 1)
- KCNQ5 (potassium voltage-gated channel subfamily Q member 5)
- ZC3HAV1 (zinc finger CCCH-type containing, antiviral 1)
- ABI3BP (ABI family member 3 binding protein)
- ABL2 (ABL proto-oncogene 2, non-receptor tyrosine kinase)
- COL5A1 (collagen type V alpha 1 chain)
- TEAD1 (TEA domain transcription factor 1)
- PKM (pyruvate kinase M1/2)
- MARCKS (myristoylated alanine rich protein kinase C substrate)
- PBX3 (PBX homeobox 3)
- EGFR (epidermal growth factor receptor)
- TMSB10 (thymosin beta 10)
- TIMP2 (TIMP metallopeptidase inhibitor 2)
- SDK1 (sidekick cell adhesion molecule 1)
- GNB4 (G protein subunit beta 4)
- LDHA (lactate dehydrogenase A)
- CENPF (centromere protein F)
- SAMD9 (sterile alpha motif domain containing 9)
- FSTL1 (follistatin like 1)
- RPS6KA2 (ribosomal protein S6 kinase A2)
- MX2 (MX dynamin like GTPase 2)
- CACNA2D3 (calcium voltage-gated channel auxiliary subunit alpha2delta 3)
- ACTG1 (actin gamma 1)
- NAV2 (neuron navigator 2)
- GBE1 (1,4-alpha-glucan branching enzyme 1)
- SP100 (SP100 nuclear body protein)
- MAP4K4 (mitogen-activated protein kinase kinase kinase kinase 4)
- P4HB (prolyl 4-hydroxylase subunit beta)
- PARP14 (poly(ADP-ribose) polymerase family member 14)
- SEPTIN7 (septin 7)
- ANKRD11 (ankyrin repeat domain 11)
- ADAM9 (ADAM metallopeptidase domain 9)
- MEIS2 (Meis homeobox 2)
- PTPN14 (protein tyrosine phosphatase non-receptor type 14)
- RUNX1 (RUNX family transcription factor 1)
- IL7R (interleukin 7 receptor)
- CCND1 (cyclin D1)
- PLXNA2 (plexin A2)
- MSI2 (musashi RNA binding protein 2)
- OASL (2'-5'-oligoadenylate synthetase like)
- CYTH3 (cytohesin 3)
- HNRNPA2B1 (heterogeneous nuclear ribonucleoprotein A2/B1)
- MACF1 (microtubule actin crosslinking factor 1)
- SAMD9L (sterile alpha motif domain containing 9 like)
- ERO1A (endoplasmic reticulum oxidoreductase 1 alpha)
- HSPB1 (heat shock protein family B (small) member 1)
- IARS1 (isoleucyl-tRNA synthetase 1)
- LMNA (lamin A/C)
- NEK7 (NIMA related kinase 7)
- ZSWIM6 (zinc finger SWIM-type containing 6)
- LOC112694756 (uncharaterized LOC112694756)
- DYRK1A (dual specificity tyrosine phosphorylation regulated kinase 1A)
- RBMS3 (RNA binding motif single stranded interacting protein 3)
- RPL28 (ribosomal protein L28)
- CDH2 (cadherin 2)
- TPM1 (tropomyosin 1)
- IFI16 (interferon gamma inducible protein 16)
- NR3C1 (nuclear receptor subfamily 3 group C member 1)
- PICALM (phosphatidylinositol binding clathrin assembly protein)
- EXT1 (exostosin glycosyltransferase 1)
- BRIP1 (BRCA1 interacting DNA helicase 1)
- PFN1 (profilin 1)
- DENND1A (DENN domain containing 1A)
- GFPT1 (glutamine--fructose-6-phosphate transaminase 1)
- ARHGEF10 (Rho guanine nucleotide exchange factor 10)
- FNDC3B (fibronectin type III domain containing 3B)
- AFF4 (ALF transcription elongation factor 4)
- STAT1 (signal transducer and activator of transcription 1)
- HELZ (helicase with zinc finger)
- RPL35A (ribosomal protein L35a)
- WSB1 (WD repeat and SOCS box containing 1)
- PRKAG2 (protein kinase AMP-activated non-catalytic subunit gamma 2)
- NCOR2 (nuclear receptor corepressor 2)
- CTNNA1 (catenin alpha 1)
- ZFAND3 (zinc finger AN1-type containing 3)
- ZFP36L1 (ZFP36 like 1 zinc finger CCCH-type)
- ZC3H11A (zinc finger CCCH-type containing 11A)
- FBXL7 (F-box and leucine rich repeat protein 7)
- MDM2 (MDM2 proto-oncogene)
